# CPC014 VCAP 24H-BRD-A75931230-10.0

Organism: Homo sapiens
Source: Enrichr library LINCS L1000 Chem Pert
Set type: genes differentially expressed after treatment with a drug or compound
Resource: https://clue.io/

Up-regulated or higher (190):
AASS, ABCA1, ACAA2, ADAMTS8, ADARB1, ADCK2, ADCY2, ADCY9, ADCYAP1, ADD3, ADH5, ADRA2A, ADRA2B, AKR1C2, AKT1, ALDH1A3, ALDH2, ALMS1, ALOX5AP, AMDHD2, ANKRA2, ANKRD12, AP3S2, APBB1, APEH,
APOE, ARHGAP33, ARHGEF18, ARHGEF3, ASIC2, ASMT, ATP2B1, ATP2B3, ATP5MJ, B9D2, BABAM2, BCAP29, BET1, BLCAP, BTD, C11orf71, C2CD5, C5, CACNA1I, CACNG4, CACNG5, CAPN10, CAPRIN1, CARD10, CASKIN2,
CASP6, CAV1, CBLL1, CCDC144A, CCDC59, CCDC6, CCDC92, CD40, CD81, CDC14A, CDHR1, CDKN2D, CEP170, CEP68, CEP72, CEP97, CFH, CFLAR, CHN2, CHRM5, CLEC11A, CLEC7A, CLN3, CLU, CNMD,
COCH, COPZ1, COX7A2, CREB1, CRIM1, DHX9, DIO3, DNAH6, DNMT3L, DPM2, DPYSL4, DTNA, EDA2R, EDEM3, EHD2, EP300, EPN2, EPS15, ERLIN1, ESYT1, ETAA1, ETV2, FGA, GCAT, GPD2,
HAVCR1, HAX1, HBB, HCCS, HDGFL3, HLF, HNRNPA3, HOXB8, ICAM2, ID4, IER3IP1, IFNW1, IL22RA1, IQGAP1, ITGA8, ITGB5, JPT2, JUN, LEPR, LILRB3, LINC03124, LRFN4, MEST, MIA2, MNAT1,
MVB12B, NOX4, NPAS2, NPEPL1, NPR2, NPRL3, NPY, NQO2, NRP1, P2RY14, P2RY2, PACRG, PDE4DIP, PIGF, PKP3, PLCE1, PPFIBP2, PPIA, PPIL2, PPP1R14B, PPP2R5B, PRCP, PSORS1C2, PTGDR, PTK2B,
PTPN21, PTPN22, QKI, RAB21, RABL6, RASGRP2, RBCK1, RENBP, RGS5, RNASEH2A, RNMT, RPA1, RPL18, RREB1, SERPINA6, SERPINB13, SKIC2, SNX6, SOS2, SPACA9, SPAG7, ST8SIA3, SYNGR3, TAF1D, TALDO1,
TANC2, TBC1D9, TCF12, TEX41, TLE6, TMEM97, TPI1, ULBP1, VWA7, WASHC3, WSB1, XBP1, XK, ZC3H7B, ZNF329

Down-regulated or lower (109):
ABCF1, ACSL5, ADAMTS6, ADD1, ADGRE3, ADPRH, AGGF1, AKAP9, AMD1, ANKRD36BP2, APOC4, ARL1, ARL6IP1, ASAP3, ASGR2, ASIC1, ATF6, ATG12, ATOX1, ATP6V1D, ATRN, BCL7A, BMP1, BRCA2, BSPRY,
C19orf53, C2CD2, C8A, CABIN1, CAPN2, CAPNS1, CASP3, CASP7, CBLB, CDC25A, CDC42, CDHR5, CDK1, CDK3, CETN3, CHD9, CHST3, CLK4, CMPK1, CNGB1, CNOT4, COPB2, CPNE3, CR2, CTNNA1,
CYP2C9, DICER1, DKC1, DLK2, DOT1L, DPY19L2P2, EED, EFCAB14, EML3, ERBB2, FBXO11, FN3K, GATA2, GBX1, GMDS, GOLPH3L, GPR135, GUCY1A1, H2AC6, HDGFL3, HECW1, HGF, HMBS, HNRNPH2, HNRNPL,
HRH3, JMJD6, MAPKAPK2, MROH9, MTFR1, MYL9, NIBAN1, OPLAH, OXCT1, PAK6, PGRMC1, PIK3R3, PLCB3, PLXND1, PRKACA, PSMG1, PTK2, PTPRK, QTMAN, RAI14, RFX5, SEC61A2, SHB, SMNDC1, SNTB2,
SRC, TEDC2, TGFBR2, TIMM17B, TPD52L2, UBE3C, YRDC, ZMYM2, ZNF10
